# MUC1 hematopoietic cell specific MUC1 knockout mouse GSE47487 sample 1552

Organism: Mus musculus
Source: Enrichr library Gene Perturbations from GEO
Set type: genes differentially expressed after knockdown, knockout, mutation or overexpression of the named gene
Resource: http://www.ncbi.nlm.nih.gov/geo/

Up-regulated or higher (187):
Clrn1, D830024N08Rik, C8b, A430110M15Rik, Clec2i, Lrrtm4, Vmn1r42, Gm378, Ppp1r14a, Scnn1g, Ddi1, Gm10158, Gm5105, Zfp180, Frmpd3, Akr1c6, 9330155M09Rik, Ahsg, D030025P21Rik, Hsd17b3, Ceacam3, Or8h10, Mbd3l2, Dppa4, 4930553M12Rik,
Fbxo15, Cyp2f2, Fam120c, Ncr1, Cfap43, 4930404O17Rik, Tmem200a, 2600014E21Rik, Asic4, 2510017J16Rik, Tmem150cos, Abhd16b, Samt1c, 3110037B15Rik, Nr4a3, D130062J10Rik, E030003N13Rik, Ssxb1, Slc22a14, Dlk1, Spin2d, Gm2762, Gp2, Cyp2a5, Eef1a2,
Endou, D5Ertd615e, Or5b101, Aicda, C130076G22Rik, Serpina1d, Slc10a1, Slc30a10, B4galt6, Slc6a18, Hsph1, 1700019J19Rik, Mir124a-1hg, Il18, Ffar4, Sertm2, 4933438K21Rik, 1110014L15Rik, Or5p1, Cxcl5, Prr18, Pramel48, Vmn1r208, Or10k2, LOC102633458,
BC068281, Or5w17, Defb8, Or5b109, Hspa1b, Or13ae2, Crygn, Mup1, 4930469B13Rik, 8030497O21Rik, Or10ak13, Opalin, Klra17, Gm15708, C1ql1, Scnn1b, Or1s2, Prl8a2, D330020A13Rik, Hbb-bt, Or2n1c, Serpinb9d, Klk6, Gsc, Cldn17,
A330106F07Rik, Trpc5, Esm1, 9530026P05Rik, Or5b99, Hs3st4, Or4c103, Fam181b, 4933413L06Rik, Dmp1, Aard, P2rx1, Otop3, 1700066C05Rik, Rarres1, Spin4, 1700084M14Rik, Cyp4a12b, Samt3, Lhx5, Cela2a, Speer4a1, Atp12a, Gm10859, Kl,
4930570B17Rik, BC034090, Or2ag2b, Alb, Or5ar1, Mup8, 4930542C12Rik, Vmn1r27, Fgg, Cldn22, Cdh9, Lrit1, 5330437M03Rik, Or8k38, Or5b123, Or4a71, Hspa1a, Pkd2l1, A830021M18Rik, Pira2, Armh2, Nptx1, Gal3st2, Chrna3, A530088E08Rik,
Speer8-ps1, Nxpe2, Scrg1, Asb10, IL1F9, Or8c16, Krt71, Best3, Or1b1, E130101M22, 4930473A02Rik, Hsd17b1, Nudt10, Higd1c, Fhod3, A330008L17Rik, Or8j3b, BC061237, Layn, 9530067L11Rik, Kcnv2, Tcp10c, Enpp7, Runx1t1, H2bc6,
Or51r1, Tectb, 1700102P08Rik, LOC101055840, Gm4884, Or10d1, Acot2, Arhgap40, Gm3500, 9430027B09Rik, Clu, Cldn34b3

Down-regulated or lower (413):
Albfm1 Snx7 Grid2ip Or52n3 4930539N22Rik D630014O11Rik Gm15270 4933406C10Rik Or2a5 Tm4sf19 Ca3 Alkal1 Or4l15 Lctl Retnla Cyp2e1 Lox Ccdc80 Cldn6 Or5b120 Krtap26-1 Or6c212 Or52s1b 4930556H04Rik Fam135b
6530403H02Rik Trat1 Mest Defa23 Lct Sprr2d Elovl2 Cst9 Slc17a7 Chst13 Or51b6 Vgll1 Or10j3 H2-Aa 1700022A21Rik Spi1 Frzb Or12e13 Serpina1f Cldn13 Fam110a Cyp26a1 Or52n4b Vax2 Usp9y
Shank3 Spata20 Slco1c1 Tmprss5 5730437C12Rik Tmem52b Crispld1 Or52w1 Bst1 Tent5b Klk8 Myh4 Tbx19 Cldn34b2 Lsamp Gpr61 Krtap12-1 Ccdc202 2410024F20Rik 1700013D24Rik 4921523P09Rik AI843588 Iigp1 Gap43 Tpcn2
Slc22a2 Or6b2 Glipr2 Epgn Prss42 Or13a18 Serpinb11 Krtap19-3 Gm14461 Or4p22 AU018091 Gm12250 4930535E02Rik Tgm5 Mpz Ccl3 Me1 Gzmb Or5d40 Kcnj5 LOC102638165 Slc9c1 Or5j1 D430041D05Rik A730054J21Rik
Gzma 4833408G04Rik H2-Ab1 Gbx1 A230065N10Rik Or52s6 Nmur1 Gm10220 1700049E15Rik Pgk2 D430047D06Rik Tgif2lx1 Or2d2 Dhrs7c Lpar3 Pbp2 Trh Slc12a1 H1f7 Clnkos Usp29 Ccr2 Gm6994 Hlx Ccn6
1700009N14Rik Or8g54 Gbp4 Or8s16 Gpr88 Bnc1 Aoc3 Vmn1r234 Ppp1r36 Or13c7c Vmn1r24 LOC102634221 Cimip2b Or51e1 Ppp1r42 Gfra2 Or5p6 Reg3g Xlr4b Or2p2 Lrrc4 Or4p21 Gm8630 Gpat2 Or10g9b
Or9i14 Taar4 A330032B11Rik Lonrf2 A230083N12Rik Pla2g1b Ang Pou5f1 Itln1 AY761184 Or7g18 Pced1b Mbd3l1 Kcnh2 Rcvrn 4930463O16Rik 1700072F12Rik Or14a258 Atp1a3 Il13ra2 Ssty1 Dram1 Hjv Apobec4 Or4c102
1700006A11Rik Lce1c Pcolce2 Nat8l Cxcl2 Plxdc1 Trim30b Ubd Or2h1 Or51a42 Hrh2 Defa21 Ccl8 A630031M04Rik Fcrl6 4930535F04Rik Kcnip4 Tmem132d Lrrc10 1700030L22Rik A730082K24Rik Adap2 Ifna4 Gys2 Casp12
Pnliprp2 4930473O22Rik Tifab Notum AW495222 Lrrc23 S1pr3 Necab1 Sncaip Cst12 Ang2 Kif26a B230110C06Rik Wnt2b Susd2 Spint4 Spta1 Defa31 Or7g35 Bpifb3 Gm15328 Ugt2b37 Dynap Grpr 4732465E10Rik
Plin1 Or2a52 Or5aq7 Efemp1 LOC382202 Shisa3 Or4f59 AI849053 Rhof Otop1 Nat3 Or52e18 Fhl5 Defa20 0610039K10Rik Tmem156 Myl7 Defa6 Ankrd13d Mgp Mgl2 Sprr2h Npy5r Cfap263 1700030N03Rik
4933400C23Rik Ceacam12 Zc2hc1b Or52ab4 1700030L20Rik Xlr5a 4930448O17Rik Ang4 9630033C03Rik Or1e1b Klra15 Phf8l Folh1 Hoxb4 Capns2 Spmip2 Gpr33 Or4f60 LOC102638114 Cypt12 Nts AF529169 Or5aq6 4930503B20Rik Trim55
Crhr2 Ly6c1 Krtap9-20 Nos2 Epx Reg3b Mab21l2 1700017G19Rik Ptms Vmn2r-ps54 4930517O19Rik 2610206C17Rik Gzmk Lbx1 Ang3 Or8c20 Ccr5 Igfbp6 Pla2g4c Or1j15 Or5p52 Fabp1 1700020N18Rik 1700007H22Rik Or4c10
4930474A20Rik Smcp Gm16367 Gm13986 Krt27 Or52e19b Chrm3 Or52e4 Gm17509 Cox4i2 Cav1 Vmn2r115 Trim29 Grin1 Atf7ip Nnmt 4930428F12Rik Fbln7 Hoxb7 Vmn2r42 Olah Gabrg3 Spata31g1 Adamts4 Or6c69c
D630003M21Rik Nkx2-9 Or13a17 1810007D17Rik Plet1 Ankrd63 Copz2 Gm20758 Prr29 Fabp4 4930448K20Rik Pcdhb3 Vmn1r26 Slc35g3 Ca5a Btn2a2 4933438B17Rik Or2w1 6330436F06RIK A430033K04Rik Gphb5 Cd209d Tas2r107 Krtap19-4 Sun5
Vgll2 AI835086 Or13a1 Plin4 Smr3a Or6ae1 Med29 Or51a39 Rph3al Cox7b2 Strc Sel1l2 Csprs Or5w22 1700008P02Rik Ptger2 Defa4 Hdc Cldn34c4 Lrrn4 Dhrs13os Retn Slc7a10 Serpini2 Cpa3
Ankrd61 Rspo1 Or4p20 Dkk3 Retnlb Adamtsl3 Socs7 Sp8 Tcl1b3 Fbxw13 Ccl4 Spata31e5 Or7g20 Gng8 Olfr899 Crxos Cd74 Cst5 Efcc1 Chrnd Defa1 Ccdc63 Angpt4 Adipoq Stra6
Krtap21-1 Igk-V4 Or8k23 Or13c7e Smlr1 Krt2 Ptchd1 Dlx3 Gm5086 Or13a28 Vmn2r9 Or13c25 Cfd

Study: GSE47487
